# CEP55

Organism: Homo sapiens
Source: Enrichr library LINCS L1000 CRISPR KO Consensus Sigs
Set type: genes differentially expressed after knockdown, knockout, mutation or overexpression of the named gene
Resource: https://maayanlab.cloud/sigcom-lincs/#/Download

Up-regulated or higher (247):
ABCB6, ACTR6, ADGRL3, ADO, AGR2, AKAP7, AKT3, ALDH1A2, ALDH3A2, AMD1, ANGEL2, ANKRD49, ANXA6, ARPC5, ARPP19, ASF1A, ASH2L, ATP6V1D, ATP8A1, ATXN1, AURKA, B4GAT1, BCAS3, BCHE, BIRC5,
BMI1, BRCA1, C7, CADPS2, CAPZB, CARHSP1, CCL18, CCL19, CCL4, CCNA2, CCND2, CCR2, CCR5, CD2, CD200, CD320, CD8A, CDC42, CES1, CETN2, CH25H, CHRDL1, CHST2, CKAP2, CKB,
CKS2, COG7, COL4A5, COL4A6, COPS4, COPS7A, COQ2, CPOX, CPVL, CRTAP, CST3, CTSH, CXCL13, CXCL9, DDHD2, DDX3Y, DEFA5, DEFA6, DLGAP5, DPYD, DPYSL3, ECI2, EGR2, EIF1AY, ELP1,
ELP5, ENO2, ENOSF1, ENTPD1, EPHB2, ESD, EZH2, FBXW2, FERMT1, FKBP10, FLNA, GANAB, GCLC, GDE1, GDI2, GLO1, GNA11, GNG10, GPR171, GREB1, GSTA4, GSTT1, GZMA, GZMB, GZMK,
HERPUD1, HLA-DPA1, HLA-DPB1, HMBS, HMGB3, HMGN4, HNMT, HOPX, HPGD, HS2ST1, HS3ST1, HSD17B6, ID4, IGF1, IGFBP2, IL13RA2, IL27RA, IL2RB, IRF4, IRF8, ITGAE, JADE2, KANK2, KDM5D, KIF18B,
KIF20A, LAGE3, LAIR2, LBR, LMO4, LPCAT1, MAD2L1, MAGEA12, MAGEA3, MAGEA6, MDFIC, METTL9, MGAT2, MIS12, MMP12, MOXD1, MRTFB, MS4A6A, MSMO1, MXRA7, MYO5C, NBL1, NCAPD3, NDN, NDNF,
NELL2, NIPSNAP2, NPC2, NR2F1, NUCKS1, NUSAP1, OTULINL, P2RY14, PAGE4, PCP4, PDE4D, PDIA3, PGC, PHB2, PIP5K1B, PLN, PNMA1, POLE2, POSTN, PRDX2, PRF1, PRKAG1, PRKCA, PRKCB, PRMT1,
PSIP1, PSMD10, PTCH1, PTGER3, PTGIS, PTTG1, RAB20, RACGAP1, RAD23B, RBM3, RDH11, RETREG3, RGS1, RHOA, RNF130, RNF167, RPS4Y1, RPS5, SCML1, SCNN1A, SEMA4D, SEPHS1, SERPINF1, SFTPA2, SFTPB,
SFTPC, SFTPD, SIRT3, SLAMF7, SLC25A11, SLC25A15, SLC27A5, SLC37A4, SLC47A1, SLC4A1, SLIT2, SORD, SPARC, SPOCK2, SPON1, SRSF1, STON1, SUB1, SUCLG2, SUV39H1, SVIL, TATDN2, TBL1X, TGM2, THYN1,
TM7SF2, TMEM158, TMX1, TNC, TOP2A, TRAPPC3, TRIB2, TRMT5, TSPAN4, TSPAN6, TXNDC9, UBL3, UNC13B, USP48, VBP1, VCAN, XCL1, XPO7, ZNF266, ZNF274, ZNF410, ZNF443

Down-regulated or lower (246):
ABLIM1, ACKR3, ADD3, ADIRF, ADM, AGTR1, AHNAK, AKAP12, ALDH7A1, ANGPT2, ANGPTL4, ANKRD11, ANXA1, APOD, AQP3, AREG, ARHGAP29, ARHGEF2, ARNT2, ASAP2, ASS1, ATF3, ATP1A2, ATP2B2, AZGP1,
BAMBI, BBX, BCL3, BEX4, BHLHE41, BID, BIRC3, BLNK, BMP2, C3, CA12, CA2, CCL20, CCN2, CCNL1, CD74, CDKN1A, CEBPB, CFB, CHAC1, CLTB, CLU, CNN3, CPB1, CRABP2,
CRIP1, CRISP3, CRYAB, CSRP2, CSTA, CTNND1, CXCL5, CXCL8, CYB5R2, CYBA, DCLK1, DDX21, DNAJC2, DNAJC6, DOCK9, ECM1, EEF1A2, EIF3A, EIF5A, EMP1, EMX2, F2RL1, FABP4, FABP5, FN1,
FNDC3B, FOXD1, FSCN1, FTH1, G0S2, GABRP, GATM, GBE1, GPRC5A, GPX4, GRAMD2B, GRB7, HDAC9, HERC6, HK2, HMGA1, HMOX1, HOXD1, HSD17B2, HSPA1A, HSPA6, HSPB1, HSPB8, IER5, IFI27,
IFI44, IFI6, IFIH1, IFIT1, IFIT3, IFIT5, IGF1R, IGF2R, IL1R1, INA, IPO13, ISG15, ISG20, ITPRID2, JUP, KANK1, KLF6, KLF9, KLK5, KRAS, KRT14, KRT23, KRT5, L1CAM, LCN2,
LOX, LRRC17, MAP1LC3B, MAP4K4, MAP7, MAP7D1, MBD2, MGLL, MT1E, MT1F, MT1G, MT1H, MT1HL1, MT1M, MT1X, MT2A, MTUS1, MVP, MX1, MYO1B, MYO6, MYOF, NAMPT, NT5E, NTRK2,
NUDT9, OAS3, OLFML2A, OPHN1, PARP12, PCK1, PDGFD, PEG10, PELI1, PERP, PFDN2, PFKFB3, PIP, PLA2G4C, PLAAT3, PLEKHM1, PLIN2, PLK2, PLPPR4, PLXND1, PPP1R15A, PPP1R3C, PRG2, PSMB8, PTPRK,
PTX3, PXDC1, PYGL, QPRT, RAPGEF5, RELB, RFTN1, RGS16, RHOBTB3, RIPK2, RND3, RRAD, RSAD2, RTN2, RTN4, S100A7, S100A8, S100A9, S100P, SCD5, SCGB1D2, SCGB2A1, SCGB2A2, SERPINA5, SERPINB2,
SERPINB5, SGCE, SGK1, SIK1, SLC12A2, SLC38A1, SLC43A3, SLC75A1, SLPI, SNAI2, SNAP25, SOD2, SPRED2, SQSTM1, SSBP2, STC2, STS, STXBP2, SUPV3L1, SWAP70, SYBU, TBC1D9, TCP1, TFPI2, TIMP2,
TIPARP, TM4SF1, TMBIM1, TNIP1, TP53BP2, TP53I3, TRIM29, TSPO, TUBA4A, TUFT1, UBA1, UBE2L6, UCP2, UGT2B28, VNN1, VTCN1, WDR7, ZIC1, ZNF395, ZNF423, ZYX
